GSE151090 5 V 4 VERTEPORFIN HUMAN
Homo sapiens, Enrichr library RummaGEO DrugPerturbations 2025

Study: GSE151090
Set type: genes differentially expressed after treatment with a drug or compound
Resource: https://rummageo.com/

Up-regulated or higher (968):
AAAS, AACS, AAMP, AAR2, AARSD1, ABCF3, ABITRAM, ABT1, ACAA2, ACOT8, ACOT9, ACTL6A, ACTR10, ACTR8, ACY1, ADPRS, ADRM1, ADSL, AHSA1, AIMP1, AIMP2, AK2, AK6, AKAP17A, AKR1A1,
AKR1B1, AKR1B10, AKTIP, ALAS1, ALDH9A1, ALKBH3, AMPD2, ANAPC5, ANKRD11, ANXA1, ANXA7, AP2A2, AP3D1, AP5S1, APOL2, APRT, ARF1, ARF4, ARFGAP1, ARFGAP3, ARFIP2, ARHGAP1, ARHGAP22, ARIH2, ARL16,
ARL2BP, ARL3, ARMCX1, ARMCX3, ARMCX6, ARPC3, ARPC4-TTLL3, ARPC5L, ASNS, ATF4, ATG101, ATG12, ATG3, ATG4B, ATG5, ATOSB, ATOX1, ATP5F1B, ATP5MC1, ATP5MC2, ATP5ME, ATP5MG, ATP5MK, ATP5PB, ATP5PF,
ATP5PO, ATP6V1D, ATP6V1E1, AZIN2, BAG3, BAK1, BBOF1, BCAS2, BCAS4, BET1, BHLHA15, BLVRA, BLZF1, BMERB1, BMS1, BNIP1, BNIP3L, BOD1, BPGM, BRF2, BRMS1L, BTBD10, BTN3A3, BUD31, C11orf58,
C14orf119, C1orf122, C1orf174, C6orf62, C8orf76, CAMTA2, CARD16, CCDC12, CCDC167, CCDC174, CCDC59, CCDC90B, CCNDBP1, CCNK, CCNL1, CCNQ, CCT4, CCT7, CDC123, CDH15, CDK11B, CDK2AP2, CDK7, CDR2L, CENPT,
CHCHD2, CHCHD3, CHCHD5, CHMP4B, CHMP5, CHST7, CIAO2B, CIB1, CKS1B, CLINT1, CLK3, CLPP, CMC2, CMPK1, CMSS1, CNBP, CNDP2, COASY, COG1, COG6, COMMD1, COMMD7, COPA, COPB1, COPB2,
COPE, COPG1, COPS3, COPS5, COPZ1, COQ6, COQ9, COX19, COX4I1, COX5B, COX6A1, COX7A2, COX7A2L, COX8A, CRCP, CREB3L4, CSNK2B, CTBP2, CTNNA1, CTU2, CYCS, CYSTM1, DAD1, DCAF13, DCTN2,
DCUN1D5, DDB1, DDX1, DDX18, DDX19B, DDX27, DDX39B, DDX49, DDX50, DDX56, DEDD2, DGUOK, DHDDS, DHPS, DIABLO, DIS3, DKC1, DLGAP3, DMAC2, DMAP1, DNAJA2, DNAJA3, DNAJC2, DNAJC7, DNPEP,
DNTTIP1, DOK1, DPH2, DPM1, DRAP1, DUSP11, DUSP12, DUSP7, DXO, DYM, DYNC1I2, DYNC1LI1, DYNLT1, DYRK4, EBNA1BP2, ECHS1, EDF1, EEF1AKMT4, EEF1B2, EEF1E1, EIF1, EIF1B, EIF2A, EIF2B3, EIF2B4,
EIF2B5, EIF2S2, EIF3A, EIF3B, EIF3D, EIF3G, EIF3I, EIF3J, EIF3K, EIF3M, EIF4E2, EIF4EBP1, EIF5, EIF6, EIPR1, ELOB, ELOC, ELP5, ELP6, EMG1, ENY2, EOLA2, EPRS1, ERCC1, ERH,
ERI3, ERVK3-1, ETF1, ETV5, EXOSC1, EXOSC10, EXOSC5, EXOSC8, FAHD1, FAM24B, FAM32A, FARSA, FARSB, FASTKD4, FAU, FBXL12, FBXO25, FBXO32, FBXO4, FHIP1B, FIBP, FKBP2, FLII, FNTA, FOSL1,
FRG1, FTL, FTSJ1, FYRD1, GABARAP, GABPB1, GADD45A, GALE, GALK2, GAR1, GARS1, GATAD1, GDI1, GDI2, GEMIN7, GET3, GET4, GFPT1, GFUS, GGPS1, GHITM, GLRX3, GLTP, GMPPA, GMPPB,
GNAI3, GNE, GNG5, GNL2, GNL3, GNPNAT1, GOLGA2, GOLGA8B, GOLPH3L, GOLT1A, GOPC, GORASP2, GOSR2, GPANK1, GPN2, GPS2, GPT2, GRPEL1, GSDME, GSTO1, GSTP1, GTF2B, GTF2F1, GTF2IRD1, GTF3A,
GTPBP2, GTPBP4, H1-4, H2BC12, H4C15, HAX1, HCCS, HDDC3, HDLBP, HEMK1, HERPUD1, HIKESHI, HINFP, HMGCL, HNRNPDL, HNRNPK, HSP90AA1, HSPA8, HSPA9, HSPD1, HTD2, HYPK, IARS1, ICAM3, IDH3G,
IFT20, ILF2, ILK, IMP4, IMPDH1, INPP5A, INTS13, ISY1-RAB43, ITFG2, ITGB1BP1, JMJD4, JMJD6, JOSD2, JUND, KAT5, KCNG1, KCNK6, KCTD14, KCTD5, KCTD9, KIZ, KLF13, KLHDC2, KPNA4, KRABD4,
KRT10, KRTAP11-1, KRTCAP2, KTI12, KXD1, LAMTOR1, LAMTOR2, LAMTOR5, LARP1B, LIAS, LIMS1, LIN37, LRRC1, LRRC42, LRRC49, LRRC59, LSM1, LSM7, LTO1, LURAP1L, LYPLA2, LYRM4, MAD2L1BP, MAF1, MAFF,
MAGED2, MAGOHB, MAIP1, MANBAL, MANF, MAP4, MAPK6, MARS1, MAX, MBD4, MCEE, MCTS1, MDH1, MDH2, MEA1, MED10, MED19, MED31, MED8, METAP2, METTL1, METTL22, MGLL, MKRN2, MMADHC,
MMS19, MOB3C, MOCOS, MORC4, MORF4L1, MORF4L2, MPHOSPH10, MPV17L2, MRPL10, MRPL13, MRPL14, MRPL17, MRPL18, MRPL21, MRPL24, MRPL3, MRPL33, MRPL37, MRPL39, MRPL40, MRPL41, MRPL47, MRPL49, MRPL52, MRPL54,
MRPL55, MRPL58, MRPS11, MRPS16, MRPS18A, MRPS18B, MRPS22, MRPS23, MRPS30, MRPS35, MRPS5, MSTO1, MT1F, MTFR1, MTHFD2, MYG1, MYL12B, MYNN, NAA10, NAA20, NAA35, NAGK, NANS, NAPG, NAPSA,
NARS1, NAT9, NCAPG, NDEL1, NDUFA1, NDUFA11, NDUFA13, NDUFA6, NDUFA7, NDUFA8, NDUFA9, NDUFAB1, NDUFAF2, NDUFAF3, NDUFB8, NDUFB9, NDUFS2, NDUFS4, NDUFS7, NDUFV3, NEDD8, NELFE, NFXL1, NGDN, NIFK,
NLE1, NME1, NME6, NMT1, NOB1, NOL6, NOL7, NOP10, NOP58, NOSIP, NPAS2, NRBF2, NSFL1C, NSMCE2, NSUN5, NTMT1, NUB1, NUBP2, NUDC, NUDCD1, NUMB, NUP88, NUPR1, NVL, NXT1,
OAZ1, OGFOD1, OSBPL2, OSER1, OSGEP, OSGIN1, OST4, OTUB1, OTUD5, OVCA2, OXNAD1, PAM16, PARL, PCBP1, PCK2, PCYT1A, PDAP1, PDCD10, PDCD5, PDPK1, PDRG1, PDXDC1, PDZD11, PEF1, PELO,
PFDN1, PFDN2, PGM1, PGM3, PHETA2, PHF5A, PHPT1, PIERCE2, PIH1D1, PISD, PJA1, PLAA, PLIN2, PMF1-BGLAP, PMM1, PMM2, PMPCB, PMS1, POLR1B, POLR1D, POLR1H, POLR2G, POLR2I, POLR2J, POLR3C,
POLR3D, POLR3E, POMP, POP7, PPA1, PPHLN1, PPID, PPP1R15A, PPP1R18, PPP2CB, PPP4C, PPY, PQBP1, PRDX1, PRDX5, PREB, PRELID3B, PRKAB1, PRKAG1, PRMT1, PRMT5, PRNP, PSMA1, PSMA2, PSMA3,
PSMA4, PSMA5, PSMA6, PSMA7, PSMB1, PSMB10, PSMB2, PSMB3, PSMB5, PSMB6, PSMB7, PSMC2, PSMC3, PSMC4, PSMC5, PSMC6, PSMD11, PSMD12, PSMD13, PSMD14, PSMD4, PSMD6, PSMD7, PSMD8, PSMD9,
PSME1, PSMF1, PSMG1, PSMG2, PTP4A2, PTPN2, PTRH2, PTS, PUF60, PWP1, PXDC1, PYCR1, PYM1, RAB18, RAB1A, RAB33A, RAB39B, RAB6A, RABEPK, RABGEF1, RABGGTA, RABGGTB, RACK1, RAD23A, RAD51,
RALA, RAN, RANGRF, RARS1, RASSF1, RBM10, RBM34, RBMX2, RBP7, RBX1, RCHY1, RELA, REXO2, RFXANK, RHBG, RHOC, RHOF, RHOG, RIC8A, RIOK2, RIPK2, RMND1, RNASE7, RND3, RNF113A,
RNF181, RNF216, RNF25, RNF31, RNMT, RNPS1, ROMO1, RP9, RPAIN, RPF1, RPL10A, RPL13A, RPL14, RPL15, RPL17-C18orf32, RPL19, RPL26, RPL27, RPL28, RPL30, RPL32, RPL34, RPL35, RPL35A, RPL36AL,
RPL37, RPL39, RPL4, RPL41, RPL8, RPL9, RPLP0, RPLP1, RPLP2, RPP21, RPS11, RPS12, RPS15A, RPS16, RPS17, RPS18, RPS19, RPS20, RPS21, RPS23, RPS27A, RPS27L, RPS28, RPS29, RPS5,
RPS7, RPS9, RPSA, RRAS2, RRP12, RRP9, RSL1D1, RSL24D1, RTCA, RTCB, RTRAF, RUSC2, RWDD1, RWDD2A, S100A11, SAP30BP, SARNP, SARS1, SBDS, SCAF1, SCFD1, SCYL1, SDHAF2, SDHB, SEC13,
SEC14L2, SEC16A, SEC22B, SEC23A, SEC23B, SEC23IP, SEC24A, SEC24D, SEC31A, SEC61B, SEC61G, SELENOK, SELENOM, SELENOS, SENP5, SERF2, SERP1, SETD4, SETD5, SF3B2, SF3B4, SF3B5, SF3B6, SFXN1, SFXN2,
SH3BGRL, SH3GLB1, SHMT2, SIAH2, SKIC8, SLC25A21, SLC25A28, SLC25A38, SLIRP, SMAP1, SMCO4, SND1, SNRPA, SNRPA1, SNRPB, SNRPB2, SNRPC, SNRPD2, SNRPG, SNU13, SNX11, SNX15, SNX8, SPATS2, SRFBP1,
SRP19, SRP68, SRP72, SRSF8, SRXN1, SSBP1, SSNA1, STIP1, STK10, STX5, SUCLG1, SUMO1, SUPT4H1, SUPV3L1, SWI5, TAF13, TAF1D, TAF9, TALDO1, TARS1, TATDN1, TAX1BP1, TBC1D20, TBC1D25, TBCA,
TBCB, TCEA1, TCEAL9, TCF25, TCP1, TDG, TEAD4, TEX30, TFB2M, TFG, TGDS, THRAP3, TIMM17A, TIMM17B, TIMM22, TIMM23, TIMM23B, TIMM44, TIMM9, TINF2, TIPARP, TMA16, TMEM11, TMEM126A, TMEM141,
TMEM14C, TMEM208, TMEM216, TMEM243, TMEM258, TNFAIP1, TNFAIP8L2-SCNM1, TNFRSF12A, TOM1, TOMM7, TP53RK, TPD52L2, TRA2B, TRAPPC3, TRAPPC6B, TRIB3, TRIM16, TRIM25, TRMT112, TRPC4AP, TSFM, TSG101, TSLIG1, TSLIG3A, TSPYL2,
TSR2, TTC4, TTC9C, TULP3, TXN2, TXNDC9, TXNL1, TXNL4B, U2AF1, U2AF1L4, UAP1, UBA5, UBA52, UBB, UBC, UBE2D3, UBE2I, UBE2J1, UBE2V2, UBE2Z, UBL5, UBQLN1, UBXN1, UCHL3, UCHL5,
UCKL1, UFD1, UFM1, UPF3B, UQCR10, UQCR11, UQCRC1, UQCRQ, USP11, USP21, USP3, USP36, USP39, UTP11, UTP6, UXT, VCP, VDAC2, VPS25, VPS28, VPS29, VPS37A, VPS72, VSIG2, VTA1,
WARS1, WASHC3, WDR13, WDR25, WDR45, WDR46, WDR55, WDR83OS, WHR1, WIPI1, XPOT, XRCC6, XRN2, YAE1, YARS1, YARS2, YIF1A, YJU2B, YKT6, YPEL5, YRDC, YTHDF2, YWHAB, YWHAE, ZBTB7B,
ZC3H15, ZCCHC17, ZCCHC7, ZFAND2A, ZFAND2B, ZFAND3, ZFPL1, ZNF16, ZNF274, ZNF410, ZNF526, ZNF547, ZNF593, ZNF622, ZNF706, ZNG1E, ZNHIT1, ZNRD2

Down-regulated or lower (1691):
AASDH, ABCA1, ABCA2, ABCA3, ABCA5, ABCB6, ABCC1, ABCC3, ABCC4, ABCC5, ABCC6, ABCD3, ABHD13, ABHD16A, ABHD2, ABI2, ABI3BP, ABTB3, ACAN, ACD, ACER2, ACER3, ACKR1, ACP2, ACRBP,
ACSL3, ACSL5, ACVR1B, ACVR2A, ACVR2B, ADA2, ADAM10, ADAM12, ADAM15, ADAM17, ADAM21, ADAM9, ADAMTS1, ADAMTS16, ADAMTS3, ADAMTS9, ADAMTSL3, ADAMTSL4, ADCY2, ADCY6, ADCY7, ADCY8, ADCY9, ADGRA3, ADGRB1,
ADGRE5, ADGRG1, ADGRG2, ADGRL1, ADIPOR1, ADIPOR2, ADRB2, AEBP1, AGA, AGL, AGO1, AGPAT1, AGPAT3, AGPAT4, AGPAT5, AGRN, AHNAK, AIG1, AKAP1, AKAP9, ALAD, ALCAM, ALG1, ALG10B, ALG11,
ALG12, ALG3, ALG5, ALG6, ALG8, ALG9, AMOT, ANGEL1, ANGPT1, ANGPTL1, ANGPTL2, ANGPTL4, ANGPTL5, ANKRD44, ANKRD50, ANO10, ANO6, ANOS1, ANP32E, ANPEP, ANTXR1, ANTXR2, APH1B, APLP2, APMAP,
APOD, APOL1, APOL6, APP, AQP3, ARHGAP11A, ARHGAP19, ARHGAP21, ARHGAP30, ARHGEF12, ARHGEF26, ARHGEF39, ARL10, ARL6IP1, ARL6IP5, ARLN, ARMH4, ARPP19, ARSD, ARSJ, ARSK, ARSL, ASAH1, ASPH, ASPM,
ASPN, ATAD1, ATF6, ATF6B, ATF7IP, ATG4C, ATG9A, ATL3, ATOH7, ATP10D, ATP11A, ATP11B, ATP11C, ATP13A1, ATP13A3, ATP1A4, ATP1B1, ATP1B3, ATP2A2, ATP2B1, ATP2B4, ATP2C1, ATP6AP1, ATP6AP2, ATP6V0A1,
ATP6V1A, ATP7A, ATP9A, ATP9B, ATRN, B2M, B3GALNT1, B3GAT3, B3GLCT, B4GALNT1, B4GALT4, B4GALT5, B4GALT6, B4GAT1, BACE1, BACE2, BAHCC1, BAMBI, BARD1, BBS10, BCAP29, BCAP31, BCOR, BDKRB2, BGN,
BICRAL, BLTP1, BLTP2, BMP1, BMP4, BMPER, BMPR1A, BMPR2, BNC2, BOC, BPNT2, BRI3BP, BRIP1, BRS3, BSCL2, BSG, BTBD3, BTN2A1, C18orf54, C1D, C1GALT1, C1GALT1C1, C1GALT1C1L, C1QTNF1, C1QTNF6,
C1R, C1RL, C1S, C2orf69, C5, C5orf15, C6orf89, CA12, CA9, CACHD1, CACNG2, CADM1, CALR, CALU, CANT1, CANX, CASD1, CASP2, CBFB, CBX5, CCDC126, CCDC134, CCDC47, CCDC80, CCDC88A,
CCDC89, CCN2, CCN3, CCN6, CCNF, CCPG1, CD109, CD151, CD164, CD200R1, CD276, CD302, CD320, CD4, CD44, CD46, CD47, CD55, CD58, CD59, CD63, CD68, CD81, CD82, CD9,
CD99, CD99L2, CDC50A, CDC7, CDH11, CDH13, CDH19, CDK19, CDON, CDS2, CEMIP2, CENPF, CEP250, CEP97, CEPT1, CERCAM, CERS2, CERS6, CFAP418, CFAP47, CFB, CFH, CGNL1, CHID1, CHPF2,
CHRDL1, CHRNA5, CHST1, CHST10, CHST12, CHST14, CHST3, CHST4, CHSY1, CHSY3, CILK1, CILP, CKAP4, CLCA2, CLCC1, CLCN2, CLCN3, CLCN4, CLCN5, CLDN12, CLDN6, CLDND1, CLN3, CLN5, CLN6,
CLN8, CLPTM1, CLPTM1L, CLSTN1, CLSTN2, CLU, CMTM6, CNIH1, CNKSR3, CNNM2, CNNM3, CNPY3, CNPY4, CNTNAP1, COL10A1, COL11A1, COL14A1, COL15A1, COL18A1, COL1A1, COL1A2, COL3A1, COL4A1, COL4A2, COL5A1,
COL5A2, COL6A1, COL6A2, COL6A3, COL7A1, COL8A1, COL8A2, COL9A2, COLGALT1, COMT, CORIN, CP, CPE, CPM, CPNE5, CPOX, CPQ, CPT1C, CPZ, CRACDL, CREB3L1, CREB3L2, CREG1, CRELD1, CRIM1,
CRISPLD2, CROT, CRTAP, CSF1, CSGALNACT2, CSPG4, CTBS, CTNND1, CTNS, CTSA, CTSB, CTSD, CTSF, CTSL, CTSO, CTSV, CX3CL1, CXCL16, CYB561A3, CYB5R1, CYBRD1, CYP20A1, CYP2U1, CYP39A1, CYP4V2,
CYP51A1, CYP7B1, DAG1, DAGLB, DCAF16, DCBLD2, DCHS1, DCN, DCUN1D1, DDOST, DDR2, DEGS1, DENND2B, DEPDC1, DEPDC1B, DEPTOR, DERL1, DGAT1, DGCR2, DHCR24, DHCR7, DHFR2, DHODH, DHRS3, DHRS7,
DHX34, DIO2, DIPK1A, DIPK2A, DKK3, DLGAP2, DMXL2, DNAJB11, DNAJB14, DNAJC10, DNAJC14, DNAJC16, DNAJC3, DNASE2, DOLK, DPAGT1, DPY19L1, DPY19L2, DPY19L3, DPY19L4, DPYSL2, DSC3, DSE, DSEL, DSG2,
DSG3, DST, DUS4L-BCAP29, ECE1, ECM1, ECM2, EDAR, EDEM3, EDIL3, EDNRA, EEA1, EEIG2, EFCAB14, EFEMP2, EFR3B, EGF, EGFL7, EGFR, EHMT2, EI24, EIF5A2, ELMOD2, ELOVL4, ELOVL5, EMC1,
EMC10, EMC3, EMC7, EMILIN1, EMP1, EMP2, ENAH, ENDOD1, ENPP1, ENPP2, ENPP4, ENPP5, ENPP6, ENTPD1, ENTPD4, ENTPD5, EOGT, EPHA2, EPHB2, EPHB3, EPHB4, EPHX1, ERAP1, ERBB2, ERG28,
ERGIC1, ERGIC2, ERGIC3, ERLEC1, ERLIN1, ERMP1, ERO1A, ERP29, ERP44, ERV3-1, ESYT1, ESYT2, ETNK1, EVI2A, EVI2B, EXD2, EXT2, EXTL2, EXTL3, F5, FAABTP, FADS2, FAM111B, FAM13C, FAM168A,
FAM171B, FAM20B, FAM20C, FAM234A, FAM234B, FAM3C, FAM53C, FAM8A1, FASN, FAT1, FAT4, FAXDC2, FBN1, FBN2, FBXL2, FBXL20, FBXL4, FBXO47, FCGRT, FCHSD2, FGF14, FGFBP1, FGFR2, FGFR3, FGFRL1,
FHDC1, FIGN, FIGNL1, FITM2, FKBP10, FKBP14, FKBP7, FKBP9, FKTN, FLRT2, FLT1, FLVCR2, FMOD, FN1, FNDC1, FOXD4L5, FOXRED2, FRRS1, FRYL, FSTL1, FUCA1, FUCA2, FURIN, FUT8, FXYD6-FXYD2,
FZD1, FZD4, FZD5, FZD6, FZD7, FZD9, G6PC3, GAA, GAL3ST4, GALC, GALNS, GALNT1, GALNT10, GALNT11, GALNT15, GALNT18, GALNT2, GALNT5, GANAB, GAS6, GBA1, GCNT1, GDE1, GDF6, GGCX,
GGH, GGT7, GHDC, GHR, GINM1, GINS1, GJA1, GLB1, GLB1L, GLB1L2, GLCCI1, GLCE, GLG1, GLMN, GLMP, GLP2R, GLRB, GLT8D1, GLT8D2, GM2A, GNAL, GNPTAB, GNS, GOLIM4, GOLM1,
GOLM2, GPAA1, GPAT4, GPC1, GPC6, GPER1, GPHRA, GPLD1, GPR107, GPR155, GPR158, GPR161, GPR39, GPX8, GREP1, GRM3, GRN, GSE1, GTF2I, GTF3C1, GUSB, H6PD, HACD2, HACD3, HACL2,
HAPLN1, HAPLN3, HCAR1, HCAR2, HDAC9, HEG1, HELLS, HEPH, HEXA, HEXB, HFE, HGSNAT, HHAT, HHIPL2, HLA-A, HLA-B, HLA-C, HLA-E, HLA-F, HM13, HMCN1, HMGCR, HMGN3, HNRNPC, HOMER2,
HOOK3, HOXA10, HOXA7, HRH2, HS2ST1, HS6ST1, HS6ST2, HSD17B11, HSD17B12, HSP90B1, HSPA12A, HSPA13, HSPA5, HSPG2, HTRA1, HYAL2, HYOU1, IARS2, ICAM1, ICMT, ID4, IDS, IFIT1, IFNAR1, IFNAR2,
IFNGR1, IGF1, IGF2R, IGFBP3, IGFBP7, IGSF11, IGSF3, IGSF8, IGSF9B, IKBIP, IL10RB, IL11RA, IL13RA1, IL16, IL17RD, IL1RAP, IL21R, IL27RA, IL6ST, INHBA, INHBB, INSR, IRS1, ISLR, ITFG1,
ITGA1, ITGA11, ITGA2, ITGA5, ITGA6, ITGAL, ITGAV, ITGB1, ITGB2, ITGB4, ITGB5, ITGBL1, ITIH5, ITM2B, ITM2C, ITPR2, ITPRID2, ITPRIPL1, ITPRIPL2, JAG1, JAM2, JAM3, JKAMP, JRK, KCNT2,
KDELR1, KDSR, KIAA0319L, KIAA1549, KIAA2013, KIDINS220, KIF11, KIF5C, KIRREL1, KLHL42, KTN1, LAMA4, LAMB1, LAMB3, LAMC1, LAMP1, LAMP2, LANCL1, LAPTM4A, LAPTM4B, LARGE1, LBR, LCLAT1, LDLR, LDLRAD2,
LDLRAD3, LEMD3, LEPROT, LEPROTL1, LGMN, LHFPL6, LIFR, LIMCH1, LMAN1, LMAN2, LMAN2L, LMBR1, LMBRD1, LMBRD2, LMF1, LMF2, LMLN, LMNB1, LMNB2, LMTK2, LNPEP, LNPK, LOX, LOXL2, LOXL3,
LPAR1, LPAR4, LPAR6, LPCAT1, LPCAT3, LPCAT4, LPGAT1, LPL, LRIG2, LRIG3, LRP10, LRP11, LRP12, LRP5, LRP6, LRP8, LRPAP1, LRRC15, LRRC17, LRRC58, LRRC66, LRRC8A, LRRC8B, LRRC8D, LRRC8E,
LRRN2, LRRTM2, LTBP1, LTBP3, LUM, LY75-CD302, LYRM7, M6PR, MACF1, MAF, MAGED4, MAGT1, MALL, MAMDC2, MAN1A1, MAN1A2, MAN1B1, MAN2A1, MAN2B1, MAN2B2, MANBA, MANEA, MANEAL, MANSC1, MAP2K6,
MAP3K1, MAP3K2, MAP9, MAPRE2, MARCHF6, MARVELD1, MASP1, MAT2A, MATN2, MATN3, MAVS, MBNL1, MBOAT7, MBTPS1, MBTPS2, MCFD2, MCOLN1, MDFIC, MED14, MEGF10, MEGF8, MEGF9, MELTF, MESD, MFAP3,
MFAP3L, MFAP4, MFGE8, MFSD1, MFSD11, MFSD8, MGAT4A, MGAT5, MIA3, MIB1, MICA, MIGA1, MIMS2, MINDY1, MINPP1, MKI67, MLEC, MMGT1, MMP1, MMP10, MMP14, MMP15, MOGAT1, MOXD1, MPPE1,
MPZL1, MRC2, MRTFB, MSMO1, MTCL2, MTDH, MUC1, MUL1, MXRA5, MYADM, MYCBP2, MYCBPAP, MYORG, NAALADL2, NAGA, NAGPA, NALCN, NAP1L2, NAPEPLD, NAT8, NAV2, NBPF19, NCAM1, NCAM2, NCAPD2,
NCAPG2, NCEH1, NCOA2, NCSTN, NDC1, NDFIP2, NDNF, NDRG4, NDUFA2, NECTIN1, NECTIN3, NEGR1, NEMP1, NEMP2, NEO1, NEU3, NEURL1B, NF1, NFASC, NFE2L1, NFIA, NFIX, NHLRC2, NHLRC3, NID1,
NIN, NIPAL2, NLGN2, NLGN4Y, NNT, NOMO1, NOMO2, NOTCH1, NOTCH2, NOTCH2NLC, NPC1, NPR2, NPRL2, NPRL3, NPTN, NPTXR, NRK, NRP1, NRP2, NT5E, NUCB1, NUCB2, NUCKS1, NUMA1, NUTM1,
NXPE4, NXT2, OGFRL1, OLFM1, OLFML2B, OMD, OR4N2, OR8H2, OS9, OSMR, OSTM1, P2RX7, P3H1, P3H2, P3H3, P4HA1, P4HA2, P4HB, PABIR2, PACC1, PAG1, PALMD, PANX1, PAPPA, PAQR3,
PAQR8, PBX1, PBXIP1, PCDH18, PCDHA3, PCDHA7, PCDHB10, PCDHB11, PCDHB12, PCDHB13, PCDHB14, PCDHB15, PCDHB16, PCDHB2, PCDHB3, PCDHB4, PCDHB5, PCDHB6, PCDHGA1, PCDHGA10, PCDHGA11, PCDHGA12, PCDHGA2, PCDHGA3, PCDHGA4,
PCDHGA5, PCDHGA6, PCDHGA7, PCDHGA8, PCDHGA9, PCDHGB2, PCDHGB4, PCDHGB5, PCDHGB6, PCDHGB7, PCDHGC3, PCDHGC4, PCDHGC5, PCK1, PCMTD2, PCNX1, PCNX3, PCNX4, PCOLCE, PCOLCE2, PCSK1, PCSK2, PCSK7, PCYOX1, PCYOX1L,
PDCD1LG2, PDE3A, PDE4B, PDGFRA, PDIA3, PDIA4, PDIA5, PDIA6, PEDS1, PEG10, PERP, PGAP1, PGAP2, PGAP3, PGAP4, PHF21A, PHTF2, PI15, PIAS1, PIEZO1, PIGB, PIGF, PIGG, PIGK, PIGM,
PIGN, PIGO, PIGS, PIGT, PIGU, PIGV, PIK3IP1, PIK3R1, PIK3R4, PIP4K2B, PKHD1, PKN2, PLA2G15, PLA2R1, PLAT, PLAU, PLAUR, PLBD1, PLBD2, PLCE1, PLD3, PLOD1, PLOD2, PLOD3, PLPP3,
PLS3, PLSCR4, PLXDC2, PLXNA1, PLXNA2, PLXNB1, PLXNB2, PLXND1, PM20D1, PMEL, PNKD, PNPLA6, PNPLA7, POC1B-GALNT4, POFUT1, POGLUT1, POGLUT2, POGLUT3, POLH, POLK, POLR2A, POM121C, POMGNT1, POMK, POMT1,
PON2, POPDC1, PPIC, PPM1L, PPP3CA, PPT1, PPT2, PRCP, PRDX4, PRG2, PRKAA1, PRKCSH, PRKD1, PRKD2, PRKDC, PRNP, PROS1, PRR29, PRRG1, PRSS23, PRXL2A, PSEN1, PSEN2, PSMA8, PTCH1,
PTDSS1, PTGFR, PTGFRN, PTGIS, PTGS1, PTK7, PTPN14, PTPRD, PTPRF, PTPRG, PTPRJ, PTPRK, PTPRM, PTPRS, PTPRU, PTTG1IP, PXDN, PXMP2, PXMP4, PXYLP1, QSER1, QSOX1, QSOX2, RAB30, RAB3A,
RAB5B, RAB7B, RAD21, RAET1E, RAET1G, RAPGEF6, RASAL2, RBL2, RBM14-RBM4, RCAN1, RCAN2, RCAN3, RCN1, RCN3, RDH11, RECK, REEP5, REL, RELL1, RERE, RESF1, RETREG3, RETSAT, RFPL4B, RFT1,
RFWD3, RHBDD1, RHBDF2, RMDN2, RMDN3, RNASE4, RNF103, RNF13, RNF144A, RNF145, RNF149, RNF150, RNF213, RNF217, RNF26, RPN1, RPN2, RPRD1A, RRBP1, RTN2, RTN3, RUMY4, RYK, S1PR1, S1PR3,
SALL2, SAMD8, SARAF, SBSN, SC5D, SCAMP1, SCAMP2, SCAMP3, SCAMP4, SCAP, SCARA5, SCARB2, SCD, SCD5, SCG3, SCGB1D1, SCN2B, SCPEP1, SCUBE3, SDC1, SDC2, SDC3, SDC4, SDF2, SDF4,
SDK2, SEC11A, SEC14L2, SEC14L3, SEC61A1, SEC61A2, SEC62, SEC63, SEL1L, SELENON, SELENOP, SELENOT, SEMA3A, SEMA3B, SEMA3C, SEMA3E, SEMA4B, SEMA4F, SERINC1, SERINC3, SERPINB5, SERPINE1, SERPINE2, SERPING1, SERPINH1,
SERPINI1, SESN3, SFPQ, SFT2D2, SFTPA2, SGCB, SGCD, SGCE, SGMS1, SGMS2, SGPL1, SGPP1, SGSH, SH3D19, SHISA5, SHMT1, SHROOM2, SIAE, SIDT2, SIGMAR1, SIK2, SIL1, SIRPB2, SKA2, SLC12A2,
SLC12A4, SLC12A6, SLC12A7, SLC12A9, SLC16A1, SLC16A2, SLC16A3, SLC16A4, SLC16A7, SLC16A9, SLC17A5, SLC19A1, SLC19A3, SLC20A1, SLC20A2, SLC22A23, SLC22A4, SLC23A1, SLC24A1, SLC25A30, SLC26A2, SLC29A1, SLC2A1, SLC2A10, SLC2A12,
SLC2A13, SLC2A3, SLC2A5, SLC30A1, SLC30A4, SLC30A5, SLC30A6, SLC30A7, SLC31A2, SLC35A1, SLC35A2, SLC35A3, SLC35A5, SLC35B2, SLC35B4, SLC35D1, SLC35E2B, SLC35E3, SLC35F5, SLC35G1, SLC36A1, SLC36A4, SLC37A3, SLC37A4, SLC38A1,
SLC38A10, SLC38A12, SLC38A2, SLC38A3, SLC38A6, SLC38A7, SLC38A9, SLC39A1, SLC39A10, SLC39A11, SLC39A14, SLC39A6, SLC39A7, SLC39A9, SLC40A1, SLC41A1, SLC41A3, SLC43A3, SLC44A1, SLC44A2, SLC46A3, SLC47A1, SLC49A4, SLC4A8, SLC5A3,
SLC5A6, SLC60A2, SLC61A1, SLC66A3, SLC67A1, SLC6A17, SLC6A6, SLC6A9, SLC71A1, SLC71A2, SLC75A1, SLC7A1, SLC7A11, SLC7A8, SLC8B1, SLC9A7, SLC9A8, SLC9A9, SLC9B2, SLC9D1, SLCO3A1, SLITRK4, SLTM, SLX4IP, SMAD9,
SMIM24, SMOC1, SMOX, SMPD1, SMPDL3A, SNAI2, SNED1, SNTB2, SNX13, SNX14, SNX25, SOAT1, SOCS5, SORCS2, SORT1, SP8, SPAAR, SPAM1, SPARC, SPCS3, SPDYE11, SPDYE8, SPESP1, SPIN4, SPOCK1,
SPPL2A, SPPL2B, SPPL3, SPRED2, SPRY3, SPTLC1, SPTLC2, SQLE, SRCAP, SRPRA, SRPX, SSPN, SSR1, ST3GAL6, ST7L, STARD3, STEAP3, STIM1, STIM2, STING1, STOM, STOML1, STRBP, STS, STT3A,
STT3B, STXBP4, SUCO, SULF1, SULF2, SULT1C4, SUMF1, SUMF2, SUN1, SUN2, SUOX, SURF4, SUSD5, SUSD6, SV2A, SYNE2, SYNJ2BP, SYPL1, SYPL2, SYT12, SYTL2, TACC1, TAPBP, TAPBPL, TAPT1,
TBC1D5, TCF7L2, TCN2, TCTN1, TCTN2, TCTN3, TECR, TENM3, TET1, TEX2, TEX261, TEX264, TFPI, TFRC, TGFB2, TGFB3, TGFBI, TGFBR1, TGFBR2, TGFBR3, TGIF2, TGOLN2, THBS1, THBS2, THBS3,
THSD4, THY1, TIMP2, TLCD4, TLE3, TLL2, TLR1, TLR3, TLR6, TM2D1, TM2D2, TM2D3, TM4SF1, TM7SF3, TM9SF1, TM9SF2, TM9SF3, TM9SF4, TMBIM1, TMBIM6, TMCO1, TMED10, TMED2, TMED4, TMED5,
TMED7, TMED9, TMEM101, TMEM106B, TMEM107, TMEM109, TMEM115, TMEM117, TMEM123, TMEM127, TMEM131, TMEM131L, TMEM144, TMEM154, TMEM161A, TMEM161B, TMEM168, TMEM179B, TMEM181, TMEM184C, TMEM185A, TMEM185B, TMEM192, TMEM200A, TMEM201,
TMEM209, TMEM231, TMEM245, TMEM248, TMEM25, TMEM254, TMEM260, TMEM33, TMEM35B, TMEM38B, TMEM39B, TMEM41A, TMEM43, TMEM45A, TMEM47, TMEM50B, TMEM59, TMEM63A, TMEM63B, TMEM64, TMEM67, TMEM68, TMEM87A, TMEM87B, TMEM8B,
TMEM94, TMEM97, TMEM9B, TMPPE, TMT1A, TMTC3, TMTC4, TMUB2, TMX1, TMX2, TMX3, TMX4, TNFRSF10D, TNFRSF11B, TNFRSF19, TNFRSF1A, TNFRSF8, TNFRSF9, TNNC1, TNRC6B, TOB1, TOP2A, TOR1A, TOR1AIP1, TOR1AIP2,
TOR1B, TPBG, TPCN1, TPCN2, TRAM1, TRAM1L1, TRAM2, TRERF1, TRIB2, TRIM2, TRPC1, TRUB1, TSHB, TSPAN12, TSPAN14, TSPAN2, TSPAN3, TSPAN31, TSPAN4, TSPAN5, TSPAN6, TTBK2, TTC13, TTC14, TTC17,
TTC21B, TUSC3, TWIST1, TWSG1, TXNDC12, TXNDC15, TXNDC16, TXNDC5, TYRO3, TYW1, UBAC2, UBE4A, UGGT1, UGGT2, ULBP2, ULBP3, UNC45B, USF3, USP13, USP28, USP30, USP54, UTP20, UXS1, UXT,
VANGL1, VASN, VCAN, VCL, VDAC2, VLDLR, VMA21, VMP1, VOPP1, VPS13A, VPS13C, VSTM4, VWA5A, WLS, WNT5A, XKR5, XPR1, XXYLT1, XYLT1, YAP1, YLPM1, YY2, ZBTB20, ZBTB25, ZBTB44,
ZDHHC13, ZDHHC15, ZDHHC17, ZDHHC20, ZDHHC21, ZDHHC5, ZDHHC6, ZDHHC9, ZFHX4, ZFP1, ZFP14, ZFP62, ZFX, ZFYVE27, ZKSCAN8, ZMIZ1, ZMPSTE24, ZMYM3, ZNF100, ZNF114, ZNF285, ZNF43, ZNF431, ZNF462, ZNF503,
ZNF512, ZNF573, ZNF594, ZNF611, ZNF654, ZNF66, ZNF675, ZNF681, ZNF69, ZNF727, ZNF780B, ZNF813, ZNF91, ZNF93, ZNRF3, ZYG11B
